Gene set: AA-01-XV28_0.01uM
Species: Homo sapiens
Database: Harmonizome dataset NIBR DRUG-seq U2OS MoA Box Gene Expression Profiles
Description: Dose=0.01uM, 5-Benzoyloxy-1(2H)-isoquinolinone, Poly(ADP-ribose)polymerase-2 (PARP-2) Inhibitors targeting PARP2 (Novartis, 659976)
Link: https://pubchem.ncbi.nlm.nih.gov/compound/659976
Set type: drug perturbation
Association: gene-drug perturbation associations by differential expression of gene following drug perturbation
Measurement: gene expression by RNA-seq

Increased expression (12):
RPS28 MYL2 RPS18 RPS16 SPCS1 RPS3 PSMD12 CCNE1 RPS11 PPIC IMPDH2 TBCB

Decreased expression (16):
MRPL50, MRPS35, TMEM59, SRD5A3, GYG1, PTAR1, GTPBP8, ZNF317, SEC23IP, SLC30A9, GXYLT2, PUM3, SLTM, CRLF3, MGST1, ABHD14A
